Organism: Homo sapiens
Source: BioGRID ORCS
Library: CRISPRn focused 833 genes (Sherman, 2022) (CRISPRn, knockout, Cas9)
Format: Pool, positive and negative selection
Genes scored: 831
Analysis: MaGeCK
Hit criterion: Score.1 (Log2FC) < -1.0 AND Score.2 (FDR) < 0.05 OR Score.3 (Log2FC) > 1.0 AND Score.4 (FDR) < 0.05
Study: Sherman EJ (2022), PMID 35231079

Hits (14):
- UROD (uroporphyrinogen decarboxylase): Log2FC 5.12
- NR6A1 (nuclear receptor subfamily 6 group A member 1): Log2FC 2.2
- GREB1L (GREB1 like retinoic acid receptor coactivator): Log2FC 1.81
- ZNF217 (zinc finger protein 217): Log2FC 1.57
- BAMBI (BMP and activin membrane bound inhibitor): Log2FC 1.53
- CHD8 (chromodomain helicase DNA binding protein 8): Log2FC 1.39
- STAG2 (STAG2 cohesin complex component): Log2FC 1.2
- STK11 (serine/threonine kinase 11): Log2FC 1.05
- GTPBP4 (GTP binding protein 4): Log2FC 1.05
- SMAD4 (SMAD family member 4): Log2FC -1.01
- ACE2 (angiotensin converting enzyme 2): Log2FC -1.16
- PIAS1 (protein inhibitor of activated STAT 1): Log2FC -1.24
- HNF4A (hepatocyte nuclear factor 4 alpha): Log2FC -1.41
- EP300 (EP300 lysine acetyltransferase): Log2FC -1.56

Screen: Increased/decreased  ACE2  cell surface abundance in HuH-7
A focused CRISPR screen targeting 833 genes was carried out in liver-derived HuH7 cells to identify cell type specific positive and negative regulators of ACE2 surface abundance.
Cells: HuH-7 (Hepatoma Cell Line)
Setup: Timecourse, 14 Days
Phenotype: protein/peptide distribution
